Silenced gene: GTF2H4
Species: Homo sapiens
Database: CM4AI KOLF21J CRISPRi Gene Perturbation Atlas, Harmonizome

Up-regulated genes (269):
A1CF, AARD, ABCA13, ABCG2, ABHD5, ACMSD, ACVR1C, ADAM33, ADPRH, AFG3L2, AK8, AKR1C4, AKT1S1, ALOX12, AMER2, AMIGO1, AMN, ANAPC7, ANKFN1, ANPEP, AOAH, APCDD1, ARHGAP9, ARHGEF15, ARSG,
ASAH2, ASIC3, ATP6AP2, AZGP1, BCAS2, BNIP5, BRINP2, BTBD16, C12orf56, C17orf113, C1orf146, C1QL3, C3, C4orf46, C5orf47, CA4, CARD6, CATIP, CCDC194, CCL27, CD163, CD200R1, CD59, CD8B2, CDC123,
CDH22, CDS1, CFAP144, CFAP276, CHGB, CHST13, CIC, CIITA, CMYA5, CNDP1, COL16A1, COL9A2, COLEC10, CPB2, CPNE5, CRYL1, CTSS, CUTC, DAZL, DNAH12, DND1, DPCD, DRAM1, DRC10, EGLN1,
EHBP1L1, ELMO3, EMG1, EOLA1, EPGN, EPHX4, EPRS1, ESF1, FAM193A, FAXC, FBXL22, FCER1G, FCGR2A, FGF14, FHL5, FLRT3, FXYD7, GJB4, GPR108, GPR37L1, GPR68, GREM1, GRHL3, GRIN3B, GSTM2,
GTF2H2C, H3-3A, H3-4, HAO2, HCLS1, HNMT, HSPA1L, HTR6, ID3, IFI16, IGFL3, IGSF6, IL5RA, ILF2, INSRR, IRF5, ITPR3, JRKL, KCNAB3, KCND1, KCNH3, KCNJ1, KCNJ10, KCNK2, KCTD3,
KDELR1, KIAA1614, KLC1, KY, LAG3, LCLAT1, LCN10, LGR6, LHX6, LMNB2, MAGEE1, MAMLD1, MKX, MNX1, MPP4, MRPL51, MTFR1L, MXRA5, NCBP1, NDUFS3, NFAM1, NFKB1, NHLH1, NIPAL4, NKX2-4,
NMBR, NOL12, NOTUM, NRN1, NRROS, NYX, OAF, OR13A1, OR2A12, OR2F1, OR2L2, OR56B2, OR6A2, PAXIP1, PCDH9, PCDHA1, PCDHA7, PCMT1, PDE7B, PDIA4, PEX19, PGM5, PIK3CA, PITX2, PLEKHD1,
PM20D1, PNLIPRP1, POLG, POLR2F, PPP1R3E, PRB2, PRDX1, PSMB2, PSMD8, PTH1R, PTPRQ, RAB27B, RAB9B, RAC2, RASA2, RASD2, RBX1, RFX3, RGPD6, RNF121, RNF128, RNF39, ROM1, RPGRIP1L, RPS15,
RPS3, RPSA, RTKN2, RUMY1, RXYLT1, S100A11, SAP25, SAXO4, SCN2A, SCUBE2, SH3GLB1, SH3RF2, SHROOM1, SIM1, SLC11A1, SLC26A3, SLC2A9, SLC35H1, SLC41A2, SLC46A1, SLC5A11, SMPDL3A, SNAI1, SOD2, SOHLH2,
SOX30, SP100, SPEF2, SPINK2, SPNS1, STK38, STX12, SYT4, SYT9, TAMALIN, TAS2R13, TBC1D32, TBX1, TCHP, TDRD10, TEKT5, TENT5C, TENT5D, TEX46, THPO, TMEM102, TMEM184A, TMEM253, TNFSF13, TNNI3K,
TOX3, TRHR, TRIM69, TRPC4AP, TTLL2, TUBA1A, TUBA3E, TYW5, UBB, UCN, UCP3, UFM1, UNC80, UPK3BL2, VCL, VPS25, VPS37B, XK, ZNF554
